Organism: Homo sapiens
Source: Enrichr library LINCS L1000 Chem Pert
Set type: genes differentially expressed after treatment with a drug or compound
Resource: https://clue.io/

Up-regulated or higher (47):
- FN1 (fibronectin 1)
- TF (transferrin)
- ISG15 (ISG15 ubiquitin like modifier)
- PECAM1 (platelet and endothelial cell adhesion molecule 1)
- BEX1 (brain expressed X-linked 1)
- PROM1 (prominin 1)
- FBN1 (fibrillin 1)
- CXADR (CXADR cell adhesion molecule)
- NEDD9 (neural precursor cell expressed, developmentally down-regulated 9)
- PTTG1IP (PTTG1 interacting protein)
- IGFBP7 (insulin like growth factor binding protein 7)
- PLAAT3 (phospholipase A and acyltransferase 3)
- NPEPL1 (aminopeptidase like 1)
- IL17RB (interleukin 17 receptor B)
- TUBA1A (tubulin alpha 1a)
- CREBL2 (cAMP responsive element binding protein like 2)
- FABP4 (fatty acid binding protein 4)
- ITM2B (integral membrane protein 2B)
- CAV2 (caveolin 2)
- DUSP6 (dual specificity phosphatase 6)
- COL5A2 (collagen type V alpha 2 chain)
- CRYAB (crystallin alpha B)
- ACKR3 (atypical chemokine receptor 3)
- MDK (midkine)
- THBS1 (thrombospondin 1)
- ZMYM6 (zinc finger MYM-type containing 6)
- VCAN (versican)
- PAPSS2 (3'-phosphoadenosine 5'-phosphosulfate synthase 2)
- NFATC3 (nuclear factor of activated T cells 3)
- ATP9A (ATPase phospholipid transporting 9A)
- POLD4 (DNA polymerase delta 4, accessory subunit)
- LBH (LBH regulator of Wnt signaling pathway)
- CP (ceruloplasmin)
- HLA-B (major histocompatibility complex, class I, B)
- SOX4 (SRY-box transcription factor 4)
- MSN (moesin)
- TRAPPC6A (trafficking protein particle complex subunit 6A)
- TM4SF1 (transmembrane 4 L six family member 1)
- BEX3 (brain expressed X-linked 3)
- DST (dystonin)
- GALC (galactosylceramidase)
- IFI6 (interferon alpha inducible protein 6)
- KCNJ2 (potassium inwardly rectifying channel subfamily J member 2)
- VAT1 (vesicle amine transport 1)
- COL1A2 (collagen type I alpha 2 chain)
- MT1E (metallothionein 1E)
- CCN2 (cellular communication network factor 2)

Down-regulated or lower (23):
ACOT7, ASNS, CSTA, GRWD1, HMGCS2, IFI30, LEF1, LOXL1, LTF, MLLT11, MMP9, MTHFD2, PCDH9, PCK2, PHGDH, PSAT1, PTGDS, PYCR1, RAD23B, SCML1, TIMM9, TNC, WT1

Set: LJP006 A549 24H-sirolimus-0.37
